MGS1027 Murine C2C12 myotube 2h diff v 0h diff GSE16992
Mus musculus, Enrichr library SysMyo Muscle Gene Sets

Study: GSE16992
Set type: genes differentially expressed in disease samples or models against controls
Resource: http://sys-myo.rhcloud.com/

Up-regulated or higher (123):
- Noct (nocturnin)
- Plekhf1 (pleckstrin homology and FYVE domain containing 1)
- Fkrp (fukutin related protein)
- Rgcc (regulator of cell cycle)
- Zfp28 (zinc finger protein 28)
- Itgb8 (integrin beta 8)
- Synpo2 (synaptopodin 2)
- S1pr3 (sphingosine-1-phosphate receptor 3)
- Ccr6 (C-C motif chemokine receptor 6)
- Ppih (peptidyl prolyl isomerase H)
- Nup98 (nucleoporin 98)
- Fhl2 (four and a half LIM domains 2)
- Yrdc (yrdC domain containing (E.coli))
- Rec114 (REC114 meiotic recombination protein)
- Ccn2 (cellular communication network factor 2)
- Alpk2 (alpha-kinase 2)
- Adamts1 (ADAM metallopeptidase with thrombospondin type 1 motif 1)
- Lats2 (large tumor suppressor 2)
- Amotl2 (angiomotin-like 2)
- 8030474K03Rik (RIKEN cDNA 8030474K03 gene)
- Raph1 (Ras association (RalGDS/AF-6) and pleckstrin homology domains 1)
- Ing5 (inhibitor of growth family, member 5)
- Dsel (dermatan sulfate epimerase-like)
- Ubxn8 (UBX domain protein 8)
- Timp3 (tissue inhibitor of metalloproteinase 3)
- Azin1 (antizyme inhibitor 1)
- Wdr43 (WD repeat domain 43)
- Mtmr10 (myotubularin related protein 10)
- Fbxo30 (F-box protein 30)
- Hbegf (heparin-binding EGF-like growth factor)
- Edn1 (endothelin 1)
- Chchd2l2 (coiled-coil-helix-coiled-coil-helix domain containing 2 like 2)
- Zbtb11os1 (zinc finger and BTB domain containing 11, opposite strand 1)
- Rnf19a (ring finger protein 19A)
- Slc30a4 (solute carrier family 30 (zinc transporter), member 4)
- Mpdu1 (mannose-P-dolichol utilization defect 1)
- Slc30a1 (solute carrier family 30 (zinc transporter), member 1)
- Gfod1 (glucose-fructose oxidoreductase domain containing 1)
- Lmcd1 (LIM and cysteine-rich domains 1)
- Fst (follistatin)
- Aym1 (activator of yeast meiotic promoters 1)
- Trmt6 (tRNA methyltransferase 6)
- Dph2 (DPH2 homolog)
- Slc25a26 (solute carrier family 25 (mitochondrial carrier, phosphate carrier), member 26)
- Bok (BCL2-related ovarian killer)
- Trmt61a (tRNA methyltransferase 61A)
- Cdc42ep3 (CDC42 effector protein 3)
- Snx18 (sorting nexin 18)
- Frmd6 (FERM domain containing 6)
- Nr4a1 (nuclear receptor subfamily 4, group A, member 1)
- Angptl4 (angiopoietin-like 4)
- Cdk9 (cyclin dependent kinase 9)
- Fbxo33 (F-box protein 33)
- Epc2 (enhancer of polycomb homolog 2)
- Myl9 (myosin, light polypeptide 9, regulatory)
- 2310022B05Rik (RIKEN cDNA 2310022B05 gene)
- Lzts1 (leucine zipper, putative tumor suppressor 1)
- Gpr176 (G protein-coupled receptor 176)
- Cdk5r1 (cyclin dependent kinase 5, regulatory subunit 1)
- Myo1e (myosin IE)
- Nuak1 (NUAK family, SNF1-like kinase, 1)
- Ankrd37 (ankyrin repeat domain 37)
- Tnfaip3 (tumor necrosis factor, alpha-induced protein 3)
- Rmp64 (ribonuclease MRP subunit p64)
- Phlpp1 (PH domain and leucine rich repeat protein phosphatase 1)
- Pdlim5 (PDZ and LIM domain 5)
- Epha4 (Eph receptor A4)
- Ddx21 (DExD box helicase 21)
- Snx7 (sorting nexin 7)
- Kctd9 (potassium channel tetramerisation domain containing 9)
- Jph2 (junctophilin 2)
- Fam107b (family with sequence similarity 107, member B)
- 5033430I15Rik (RIKEN cDNA 5033430I15 gene)
- Cavin4 (caveolae associated 4)
- Epc1 (enhancer of polycomb homolog 1)
- Swap70 (SWA-70 protein)
- Sacs (sacsin)
- Nt5c2 (5'-nucleotidase, cytosolic II)
- Specc1 (sperm antigen with calponin homology and coiled-coil domains 1)
- Gdnf (glial cell line derived neurotrophic factor)
- Rnf149 (ring finger protein 149)
- Sync (syncoilin)
- Sirt1 (sirtuin 1)
- Ppan (peter pan homolog)
- Asprv1 (aspartic peptidase, retroviral-like 1)
- Coq10b (coenzyme Q10B)
- Plk2 (polo like kinase 2)
- Taf4b (TATA-box binding protein associated factor 4b)
- Ppp2r5b (protein phosphatase 2, regulatory subunit B', beta)
- Tnfrsf12a (tumor necrosis factor receptor superfamily, member 12a)
- Thbs1 (thrombospondin 1)
- Klhl40 (kelch-like 40)
- Lbh (limb-bud and heart)
- Qrich1 (glutamine-rich 1)
- Serpine1 (serine (or cysteine) peptidase inhibitor, clade E, member 1)
- I830077J02Rik (RIKEN cDNA I830077J02 gene)
- Has2 (hyaluronan synthase 2)
- Ccn4 (cellular communication network factor 4)
- Sphk1 (sphingosine kinase 1)
- Samd4 (sterile alpha motif domain containing 4)
- Srf (serum response factor)
- Doc2a (double C2, alpha)
- Ephx2 (epoxide hydrolase 2, cytoplasmic)
- Aif1l (allograft inflammatory factor 1-like)
- Txnrd3 (thioredoxin reductase 3)
- Sgms2 (sphingomyelin synthase 2)
- Dnajb4 (DnaJ heat shock protein family (Hsp40) member B4)
- Klf5 (Kruppel-like transcription factor 5)
- Mybbp1a (MYB binding protein (P160) 1a)
- Dlc1 (deleted in liver cancer 1)
- Dyrk2 (dual-specificity tyrosine phosphorylation regulated kinase 2)
- Ctdp1 (CTD phosphatase subunit 1)
- Gadd45b (growth arrest and DNA-damage-inducible 45 beta)
- Hspa1b (heat shock protein family A (Hsp70) member 1B)
- Bnipl (BCL2/adenovirus E1B 19kD interacting protein like)
- Gm11532 (predicted gene 11532)
- Ltv1 (LTV1 ribosome biogenesis factor)
- Efnb2 (ephrin B2)
- Chrac1 (chromatin accessibility complex 1)
- Lims2 (LIM and senescent cell antigen like domains 2)
- Aopep (aminopeptidase O)
- Srsf2 (serine and arginine-rich splicing factor 2)
- Alg13 (asparagine-linked glycosylation 13)
